Organism: Homo sapiens
Source: Harmonizome dataset Tahoe Therapeutics Tahoe 100M Perturbation Atlas
Set type: drug perturbation
Association: gene-drug perturbation associations by differential expression of gene following drug perturbation
Measurement: gene expression by RNA-seq

Increased expression (100):
- SERPINE1 (serpin family E member 1)
- FTH1 (ferritin heavy chain 1)
- ATP13A3 (ATPase 13A3)
- UGCG (UDP-glucose ceramide glucosyltransferase)
- TRIO (trio Rho guanine nucleotide exchange factor)
- B2M (beta-2-microglobulin)
- NAMPT (nicotinamide phosphoribosyltransferase)
- ADM (adrenomedullin)
- AKAP12 (A-kinase anchoring protein 12)
- UBA6 (ubiquitin like modifier activating enzyme 6)
- ELL2 (elongation factor for RNA polymerase II 2)
- GAPDH (glyceraldehyde-3-phosphate dehydrogenase)
- PDIA3 (protein disulfide isomerase family A member 3)
- NUP58 (nucleoporin 58)
- FLNB (filamin B)
- HSP90B1 (heat shock protein 90 beta family member 1)
- CCNL1 (cyclin L1)
- FNDC3B (fibronectin type III domain containing 3B)
- CANX (calnexin)
- CXCL8 (C-X-C motif chemokine ligand 8)
- CALR (calreticulin)
- EIF4G2 (eukaryotic translation initiation factor 4 gamma 2)
- SOD2 (superoxide dismutase 2)
- ZFAND3 (zinc finger AN1-type containing 3)
- ZFP36L1 (ZFP36 like 1 zinc finger CCCH-type)
- TPD52 (tumor protein D52)
- SPAG9 (sperm associated antigen 9)
- PABPC1 (poly(A) binding protein cytoplasmic 1)
- NUP153 (nucleoporin 153)
- ANKRD10 (ankyrin repeat domain 10)
- USP3 (ubiquitin specific peptidase 3)
- PTBP3 (polypyrimidine tract binding protein 3)
- SLC12A8 (solute carrier family 12 member 8)
- TPM3 (tropomyosin 3)
- HIF1A (hypoxia inducible factor 1 subunit alpha)
- HLA-B (major histocompatibility complex, class I, B)
- SPTBN1 (spectrin beta, non-erythrocytic 1)
- ERO1A (endoplasmic reticulum oxidoreductase 1 alpha)
- MARCHF6 (membrane associated ring-CH-type finger 6)
- PGK1 (phosphoglycerate kinase 1)
- ZNF841 (zinc finger protein 841)
- AHNAK (AHNAK nucleoprotein)
- TSC22D2 (TSC22 domain family member 2)
- B4GALT5 (beta-1,4-galactosyltransferase 5)
- RAD23B (RAD23 nucleotide excision repair protein B)
- RLF (RLF zinc finger)
- ITGB1 (integrin subunit beta 1)
- WAC (WW domain containing adaptor with coiled-coil)
- BHLHE40 (basic helix-loop-helix family member e40)
- PDS5B (PDS5 cohesin associated factor B)
- HLA-A (major histocompatibility complex, class I, A)
- P4HB (prolyl 4-hydroxylase subunit beta)
- FAR1 (fatty acyl-CoA reductase 1)
- ZNF292 (zinc finger protein 292)
- TXNRD1 (thioredoxin reductase 1)
- RAB6A (RAB6A, member RAS oncogene family)
- GOLGA4 (golgin A4)
- ADAM9 (ADAM metallopeptidase domain 9)
- NOP58 (NOP58 ribonucleoprotein)
- MAP4K5 (mitogen-activated protein kinase kinase kinase kinase 5)
- TNFAIP3 (TNF alpha induced protein 3)
- TFG (trafficking from ER to golgi regulator)
- UBC (ubiquitin C)
- HLA-E (major histocompatibility complex, class I, E)
- MYH9 (myosin heavy chain 9)
- SEC61A1 (SEC61 translocon subunit alpha 1)
- PICALM (phosphatidylinositol binding clathrin assembly protein)
- PTPN12 (protein tyrosine phosphatase non-receptor type 12)
- TGFB2 (transforming growth factor beta 2)
- RAB8B (RAB8B, member RAS oncogene family)
- IFI6 (interferon alpha inducible protein 6)
- KLF7 (KLF transcription factor 7)
- NPEPPS (aminopeptidase puromycin sensitive)
- MMAB (metabolism of cobalamin associated B)
- PALM2AKAP2 (PALM2 and AKAP2 fusion)
- RBM39 (RNA binding motif protein 39)
- FOSL1 (FOS like 1, AP-1 transcription factor subunit)
- DENND4C (DENN domain containing 4C)
- DPM1 (dolichyl-phosphate mannosyltransferase subunit 1, catalytic)
- GPRC5A (G protein-coupled receptor class C group 5 member A)
- JUN (Jun proto-oncogene, AP-1 transcription factor subunit)
- PTK2 (protein tyrosine kinase 2)
- TOP2A (DNA topoisomerase II alpha)
- ANXA1 (annexin A1)
- IGFBP3 (insulin like growth factor binding protein 3)
- SMAD3 (SMAD family member 3)
- SUCO (SUN domain containing ossification factor)
- RTN4 (reticulon 4)
- PLIN2 (perilipin 2)
- HSP90AB1 (heat shock protein 90 alpha family class B member 1)
- ARRDC3 (arrestin domain containing 3)
- VEGFA (vascular endothelial growth factor A)
- KDM3A (lysine demethylase 3A)
- ECT2 (epithelial cell transforming 2)
- RBPJ (recombination signal binding protein for immunoglobulin kappa J region)
- DHX15 (DEAH-box helicase 15)
- ITCH (itchy E3 ubiquitin protein ligase)
- KMT2C (lysine methyltransferase 2C)
- DENND5A (DENN domain containing 5A)
- RHEB (Ras homolog, mTORC1 binding)

Decreased expression (100):
- NALF1 (NALCN channel auxiliary factor 1)
- EXT1 (exostosin glycosyltransferase 1)
- INTS6 (integrator complex subunit 6)
- PHACTR1 (phosphatase and actin regulator 1)
- ABI3BP (ABI family member 3 binding protein)
- ADARB1 (adenosine deaminase RNA specific B1)
- SLIT2 (slit guidance ligand 2)
- TLE4 (TLE family member 4, transcriptional corepressor)
- HSP90AA1 (heat shock protein 90 alpha family class A member 1)
- TMSB10 (thymosin beta 10)
- VIM (vimentin)
- SEMA5A (semaphorin 5A)
- ASPH (aspartate beta-hydroxylase)
- SMYD3 (SET and MYND domain containing 3)
- ABL2 (ABL proto-oncogene 2, non-receptor tyrosine kinase)
- ZBTB20 (zinc finger and BTB domain containing 20)
- PRELID2 (PRELI domain containing 2)
- FHIT (fragile histidine triad diadenosine triphosphatase)
- SDK1 (sidekick cell adhesion molecule 1)
- EGFR (epidermal growth factor receptor)
- TEAD1 (TEA domain transcription factor 1)
- PLSCR1 (phospholipid scramblase 1)
- ZNF804A (zinc finger protein 804A)
- VCL (vinculin)
- ZSWIM6 (zinc finger SWIM-type containing 6)
- DST (dystonin)
- NABP1 (nucleic acid binding protein 1)
- GALNT18 (polypeptide N-acetylgalactosaminyltransferase 18)
- DIAPH3 (diaphanous related formin 3)
- LPP (LIM domain containing preferred translocation partner in lipoma)
- BRIP1 (BRCA1 interacting DNA helicase 1)
- ZNF432 (zinc finger protein 432)
- DPYD (dihydropyrimidine dehydrogenase)
- SIPA1L3 (signal induced proliferation associated 1 like 3)
- AGAP1 (ArfGAP with GTPase domain, ankyrin repeat and PH domain 1)
- ETS1 (ETS proto-oncogene 1, transcription factor)
- TENM3 (teneurin transmembrane protein 3)
- PPP1R10 (protein phosphatase 1 regulatory subunit 10)
- LRMDA (leucine rich melanocyte differentiation associated)
- E2F3 (E2F transcription factor 3)
- EFNA5 (ephrin A5)
- IMMP2L (inner mitochondrial membrane peptidase subunit 2)
- EIF4G3 (eukaryotic translation initiation factor 4 gamma 3)
- ADAM32 (ADAM metallopeptidase domain 32)
- DNAH11 (dynein axonemal heavy chain 11)
- RBMS3 (RNA binding motif single stranded interacting protein 3)
- SRGAP1 (SLIT-ROBO Rho GTPase activating protein 1)
- RAD51B (RAD51 paralog B)
- ADAMTS6 (ADAM metallopeptidase with thrombospondin type 1 motif 6)
- RIGI (RNA sensor RIG-I)
- LYPD6B (LY6/PLAUR domain containing 6B)
- PDE1C (phosphodiesterase 1C)
- FARP1 (FERM, ARH/RhoGEF and pleckstrin domain protein 1)
- PCLO (piccolo presynaptic cytomatrix protein)
- KALRN (kalirin RhoGEF kinase)
- GLIS3 (GLIS family zinc finger 3)
- CAST (calpastatin)
- ACTG1 (actin gamma 1)
- SMURF2 (SMAD specific E3 ubiquitin protein ligase 2)
- KLF12 (KLF transcription factor 12)
- HSPH1 (heat shock protein family H (Hsp110) member 1)
- PBX3 (PBX homeobox 3)
- THSD4 (thrombospondin type 1 domain containing 4)
- CMIP (c-Maf inducing protein)
- RPLP1 (ribosomal protein lateral stalk subunit P1)
- SLC16A3 (solute carrier family 16 member 3)
- NEDD4L (NEDD4 like E3 ubiquitin protein ligase)
- AFF3 (ALF transcription elongation factor 3)
- CCND1 (cyclin D1)
- PARP14 (poly(ADP-ribose) polymerase family member 14)
- CSTF3 (cleavage stimulation factor subunit 3)
- FER (FER tyrosine kinase)
- RRBP1 (ribosome binding protein 1)
- AEBP2 (AE binding protein 2)
- UACA (uveal autoantigen with coiled-coil domains and ankyrin repeats)
- EXOC4 (exocyst complex component 4)
- N4BP2L2 (NEDD4 binding protein 2 like 2)
- SPTAN1 (spectrin alpha, non-erythrocytic 1)
- ZC3HAV1 (zinc finger CCCH-type containing, antiviral 1)
- ZXDC (ZXD family zinc finger C)
- PARD3B (par-3 family cell polarity regulator beta)
- AKAP9 (A-kinase anchoring protein 9)
- WWOX (WW domain containing oxidoreductase)
- CUX1 (cut like homeobox 1)
- LRRC23 (leucine rich repeat containing 23)
- NR6A1 (nuclear receptor subfamily 6 group A member 1)
- SLC8A1 (solute carrier family 8 member A1)
- SPOCK1 (SPARC (osteonectin), cwcv and kazal like domains proteoglycan 1)
- RGS7 (regulator of G protein signaling 7)
- NAV1 (neuron navigator 1)
- FRMPD4 (FERM and PDZ domain containing 4)
- FOXN3 (forkhead box N3)
- FOXP1 (forkhead box P1)
- ZNF407 (zinc finger protein 407)
- HDAC9 (histone deacetylase 9)
- TAS2R14 (taste 2 receptor member 14)
- CRK (CRK proto-oncogene, adaptor protein)
- RASAL2 (RAS protein activator like 2)
- ZNF93 (zinc finger protein 93)
- PCNX4 (pecanex 4)

Set: Rucaparib (phosphate)_J82
Rucaparib (phosphate) perturbation in J82 cell line (Tahoe Therapeutics)
